# venetoclax_SNU-1

Organism: Homo sapiens
Source: Harmonizome dataset Tahoe Therapeutics Tahoe 100M Perturbation Atlas
Set type: drug perturbation
Association: gene-drug perturbation associations by differential expression of gene following drug perturbation
Measurement: gene expression by RNA-seq

venetoclax perturbation in SNU-1 cell line (Tahoe Therapeutics)

Increased expression (100):
- PDE4D (phosphodiesterase 4D)
- HDAC9 (histone deacetylase 9)
- HSPA5 (heat shock protein family A (Hsp70) member 5)
- EGFR (epidermal growth factor receptor)
- SCD (stearoyl-CoA desaturase)
- PDE4B (phosphodiesterase 4B)
- HSP90AB1 (heat shock protein 90 alpha family class B member 1)
- PDGFC (platelet derived growth factor C)
- TMSB4X (thymosin beta 4 X-linked)
- PRELID2 (PRELI domain containing 2)
- AHNAK (AHNAK nucleoprotein)
- MACROD2 (mono-ADP ribosylhydrolase 2)
- TPT1 (tumor protein, translationally-controlled 1)
- ZNF608 (zinc finger protein 608)
- NPM1 (nucleophosmin 1)
- ZEB1 (zinc finger E-box binding homeobox 1)
- VCL (vinculin)
- HSP90AA1 (heat shock protein 90 alpha family class A member 1)
- EXT1 (exostosin glycosyltransferase 1)
- ANXA1 (annexin A1)
- ENOX1 (ecto-NOX disulfide-thiol exchanger 1)
- BNIP3 (BCL2 interacting protein 3)
- TEAD1 (TEA domain transcription factor 1)
- CRIM1 (cysteine rich transmembrane BMP regulator 1)
- NCEH1 (neutral cholesterol ester hydrolase 1)
- IMMP2L (inner mitochondrial membrane peptidase subunit 2)
- ZBTB20 (zinc finger and BTB domain containing 20)
- B3GALT1 (beta-1,3-galactosyltransferase 1)
- ENO1 (enolase 1)
- ZNF217 (zinc finger protein 217)
- EIF1 (eukaryotic translation initiation factor 1)
- EEF1A1 (eukaryotic translation elongation factor 1 alpha 1)
- TXNRD1 (thioredoxin reductase 1)
- EZR (ezrin)
- SAMD4A (sterile alpha motif domain containing 4A)
- DYNC1H1 (dynein cytoplasmic 1 heavy chain 1)
- LDHA (lactate dehydrogenase A)
- CREB5 (cAMP responsive element binding protein 5)
- SSBP2 (single stranded DNA binding protein 2)
- ROCK1 (Rho associated coiled-coil containing protein kinase 1)
- HSPA8 (heat shock protein family A (Hsp70) member 8)
- PGK1 (phosphoglycerate kinase 1)
- GALNT5 (polypeptide N-acetylgalactosaminyltransferase 5)
- AHCYL2 (adenosylhomocysteinase like 2)
- CD55 (CD55 molecule (Cromer blood group))
- ARID5B (AT-rich interaction domain 5B)
- SPTAN1 (spectrin alpha, non-erythrocytic 1)
- SMYD3 (SET and MYND domain containing 3)
- S100A10 (S100 calcium binding protein A10)
- RAB27B (RAB27B, member RAS oncogene family)
- S100A6 (S100 calcium binding protein A6)
- EFNA5 (ephrin A5)
- RPL4 (ribosomal protein L4)
- PHF3 (PHD finger protein 3)
- DSCAM (DS cell adhesion molecule)
- BBS9 (Bardet-Biedl syndrome 9)
- VPS13B (vacuolar protein sorting 13 homolog B)
- ARB2A (ARB2 cotranscriptional regulator A)
- RPL12 (ribosomal protein L12)
- LOC112694756 (uncharaterized LOC112694756)
- CLIP1 (CAP-Gly domain containing linker protein 1)
- TMEM65 (transmembrane protein 65)
- EPRS1 (glutamyl-prolyl-tRNA synthetase 1)
- ARL4C (ARF like GTPase 4C)
- RPS6KA3 (ribosomal protein S6 kinase A3)
- JUN (Jun proto-oncogene, AP-1 transcription factor subunit)
- MACF1 (microtubule actin crosslinking factor 1)
- RPLP0 (ribosomal protein lateral stalk subunit P0)
- KDM3A (lysine demethylase 3A)
- MYO5C (myosin VC)
- MPP2 (MAGUK p55 scaffold protein 2)
- NAMPT (nicotinamide phosphoribosyltransferase)
- BPTF (bromodomain PHD finger transcription factor)
- IFI16 (interferon gamma inducible protein 16)
- RPL19 (ribosomal protein L19)
- NT5C2 (5'-nucleotidase, cytosolic II)
- B2M (beta-2-microglobulin)
- RPL23 (ribosomal protein L23)
- ANKS1B (ankyrin repeat and sterile alpha motif domain containing 1B)
- RAD21 (RAD21 cohesin complex component)
- EEF2 (eukaryotic translation elongation factor 2)
- KLF6 (KLF transcription factor 6)
- FHAD1 (forkhead associated phosphopeptide binding domain 1)
- RPL17-C18orf32 (RPL17-C18orf32 readthrough)
- SEPTIN11 (septin 11)
- ITGB1 (integrin subunit beta 1)
- ERC2 (ELKS/RAB6-interacting/CAST family member 2)
- RPL34 (ribosomal protein L34)
- CDC73 (cell division cycle 73)
- CLU (clusterin)
- ARL15 (ARF like GTPase 15)
- EEF1G (eukaryotic translation elongation factor 1 gamma)
- SERINC1 (serine incorporator 1)
- ATP9B (ATPase phospholipid transporting 9B)
- RACK1 (receptor for activated C kinase 1)
- NCKAP1 (NCK associated protein 1)
- TBC1D5 (TBC1 domain family member 5)
- RPS6 (ribosomal protein S6)
- MYO9A (myosin IXA)
- CREBBP (CREB binding lysine acetyltransferase)

Decreased expression (100):
PTMA CITED2 BMP10 PKM RBMS3 NAV2 ENO2 DLG1 CACNB4 CENPF GOLGA4 RBPJ WSB1 MKI67 PABPC1 SHC1 SBF2 ZCCHC7 PFN1 NEBL POTEF FNDC3B LOXL3 PHLDA1 P4HB
TOP2A SMC4 ATN1 KDM4C UNC13A RAB6A KPNB1 NPAS2 UBA6 FLNB MTHFD1L FOXP1 EML4 SMC3 NUCKS1 EVI5 BIRC6 GFPT1 ANKRD11 GSE1 MON2 P4HA1 KMT2E SETD5 TAF15
PCBP2 ITGA10 HJURP ZNF609 NFKB2 AP3B1 RPL35A BRWD1 GNPDA1 EPS8 PIK3C2A DENND1A ANP32B ERC1 ZMIZ1 ACTN4 GPHN RBM25 BRD4 PTPRG HM13 GBE1 KHDRBS1 ARF4 AHI1
GLS2 TENT4A KMT2C PFKFB4 PTPRF TOB1 TBC1D15 ACBD3 SYDE1 SASH1 RPL37A ATP5F1B SMNDC1 HMGA1 USP3 PRRC2B TANC2 RAB7A TAF1D BMP2K FUS KIF18B PIWIL1 ZRANB2 AFAP1
